Organism: Homo sapiens
Source: Harmonizome dataset Tahoe Therapeutics Tahoe 100M Perturbation Atlas
Set type: drug perturbation
Association: gene-drug perturbation associations by differential expression of gene following drug perturbation
Measurement: gene expression by RNA-seq

Increased expression (100):
CEP250, HNRNPA2B1, HNRNPU, EIF1, SRRM2, NAP1L1, SETD5, SERPINE1, ANKRD11, PNISR, AKAP13, PTMA, MYH9, HSPA8, NUMA1, TBC1D5, GOLGA2, HLA-A, NT5E, PCBP2, HLA-B, HNRNPA1, SLC2A3, SNX14, RPS3,
SPTBN1, APOLD1, PRKAR1A, APLP2, RNF145, SREK1, ZC3HAV1, CHD1, RICTOR, EIF2S2, MATR3, WAC, NR1D2, UBR4, TMED9, YWHAG, SRPK2, C6orf62, KCNMA1, CALR, HDGF, OGA, NAV2, KTN1, MAP1B,
RPS20, FBXL17, LRRFIP1, ANKRD37, INSIG1, IFIT2, NUCB2, GFPT1, SF3B2, CALU, PFN1, TPT1, EXOC5, MGAT5, ITCH, KMT2C, DEK, RBPJ, NUP58, UBR5, B2M, USP37, KIF2A, LRRFIP2, PARD3,
EEF1A1, RNASE1, SMAD3, USP3, XPO6, CCNY, CKAP5, SMYD3, SEC23A, ZNF609, RPS8, MIDEAS, TMEM41B, MT2A, NR3C1, KMT2E, PRP4K, TPM3, LRCH1, SET, MAP4K5, XPO1, HLTF, HJURP, PDS5B

Decreased expression (100):
GAPDH OSMR CD44 LDHA PALM2AKAP2 ABL2 ELL2 NEDD4L VIM PHLDB2 VCL ZSWIM6 HDAC9 MAPKAP1 SRGAP1 TM4SF1 SLC38A2 EXT1 DST PNRC1 ZBTB20 ETS1 FMN1 TAS2R14 SLC36A4
ARL6IP1 SKP1 IMMP2L MBNL1 CALM1 PBX3 SEMA3A HMGA2 SAMD4A CALM2 AP3B1 CTNND1 NF1 STARD13 BCAR3 LOC112694756 DYNC1H1 NCEH1 PSMD14 SEMA3C RPS25 ANKRD28 BASP1 INTS6 WWTR1
TPM4 USP34 NAV3 ANXA2 SMURF2 NALCN HSPA5 VDAC1 RAB7A DIAPH3 IL1RAP CSNK1A1 TGFBR2 ARID4B IGF2BP3 CD59 EIF5B IL6ST NFAT5 FERMT2 FNIP1 RBMS1 BRCA2 RAB33B PPFIBP1
CD55 RANBP17 WDR26 TEAD1 ACER3 HIBADH ADGRG6 TOR1AIP2 NCOA1 AHNAK FRYL EPC2 TAF7 ABI2 POTEF NABP1 PSMD5 UGGT2 LRCH3 DTNA YIPF4 MSRB3 MACF1 ERBIN KPNB1

Gene set: Cabozantinib (S-malate)_SW 1271
Cabozantinib (S-malate) perturbation in SW 1271 cell line (Tahoe Therapeutics)
